Organism: Homo sapiens
Source: Enrichr library LINCS L1000 Chem Pert
Set type: genes differentially expressed after treatment with a drug or compound
Resource: https://clue.io/

Up-regulated or higher (128):
- AAMDC (adipogenesis associated Mth938 domain containing)
- ABR (ABR activator of RhoGEF and GTPase)
- ADAMTS7 (ADAM metallopeptidase with thrombospondin type 1 motif 7)
- ADCY2 (adenylate cyclase 2)
- AFF1 (ALF transcription elongation factor 1)
- AKR1C2 (aldo-keto reductase family 1 member C2)
- ALDH3A2 (aldehyde dehydrogenase 3 family member A2)
- ALDH7A1 (aldehyde dehydrogenase 7 family member A1)
- ANP32A (acidic nuclear phosphoprotein 32 family member A)
- APBA1 (amyloid beta precursor protein binding family A member 1)
- APOE (apolipoprotein E)
- AQP1 (aquaporin 1 (Colton blood group))
- ARHGEF3 (Rho guanine nucleotide exchange factor 3)
- ASRGL1 (asparaginase and isoaspartyl peptidase 1)
- BAP1 (BRCA1 associated deubiquitinase 1)
- BICRAL (BICRA like chromatin remodeling complex associated protein)
- BTBD3 (BTB domain containing 3)
- BTF3P11 (basic transcription factor 3 pseudogene 11)
- C11orf71 (chromosome 11 open reading frame 71)
- C2CD5 (C2 calcium dependent domain containing 5)
- C5 (complement C5)
- CA14 (carbonic anhydrase 14)
- CACYBP (calcyclin binding protein)
- CASP5 (caspase 5)
- CAV2 (caveolin 2)
- CBLL1 (Cbl proto-oncogene like 1)
- CCDC59 (coiled-coil domain containing 59)
- CCDC81 (coiled-coil domain containing 81)
- CCL25 (C-C motif chemokine ligand 25)
- CD4 (CD4 molecule)
- CD6 (CD6 molecule)
- CDH3 (cadherin 3)
- CDKN3 (cyclin dependent kinase inhibitor 3)
- CEP72 (centrosomal protein 72)
- CEP76 (centrosomal protein 76)
- CEP83 (centrosomal protein 83)
- CERS4 (ceramide synthase 4)
- CHEK1 (checkpoint kinase 1)
- CHMP4A (charged multivesicular body protein 4A)
- CHRNA9 (cholinergic receptor nicotinic alpha 9 subunit)
- COL1A1 (collagen type I alpha 1 chain)
- CORT (cortistatin)
- CPA4 (carboxypeptidase A4)
- CPD (carboxypeptidase D)
- CRISP1 (cysteine rich secretory protein 1)
- CRTC1 (CREB regulated transcription coactivator 1)
- CTBP2 (C-terminal binding protein 2)
- DAPK1 (death associated protein kinase 1)
- DBH (dopamine beta-hydroxylase)
- DCAF10 (DDB1 and CUL4 associated factor 10)
- DCAF6 (DDB1 and CUL4 associated factor 6)
- DDIT4 (DNA damage inducible transcript 4)
- DDX18 (DEAD-box helicase 18)
- DLGAP4 (DLG associated protein 4)
- DNAJB1 (DnaJ heat shock protein family (Hsp40) member B1)
- DNMT3L (DNA methyltransferase 3 like)
- DR1 (down-regulator of transcription 1)
- DRD2 (dopamine receptor D2)
- DSG2 (desmoglein 2)
- DYNC2LI1 (dynein cytoplasmic 2 light intermediate chain 1)
- DYRK1A (dual specificity tyrosine phosphorylation regulated kinase 1A)
- EDA (ectodysplasin A)
- EPOR (erythropoietin receptor)
- EZH1 (enhancer of zeste 1 polycomb repressive complex 2 subunit)
- FAM13B (family with sequence similarity 13 member B)
- FBXO9 (F-box protein 9)
- FOXRED2 (FAD dependent oxidoreductase domain containing 2)
- FRMPD1 (FERM and PDZ domain containing 1)
- FSCN1 (fascin actin-bundling protein 1)
- GABRA3 (gamma-aminobutyric acid type A receptor subunit alpha3)
- GCFC2 (GC-rich sequence DNA-binding factor 2)
- GREM2 (gremlin 2, DAN family BMP antagonist)
- GZMA (granzyme A)
- H4C4 (H4 clustered histone 4)
- HECW1 (HECT, C2 and WW domain containing E3 ubiquitin protein ligase 1)
- HIGD1B (HIG1 hypoxia inducible domain family member 1B)
- HIGD2A (HIG1 hypoxia inducible domain family member 2A)
- HLF (HLF transcription factor, PAR bZIP family member)
- HSD17B11 (hydroxysteroid 17-beta dehydrogenase 11)
- INF2 (inverted formin 2)
- JPT2 (Jupiter microtubule associated homolog 2)
- JUN (Jun proto-oncogene, AP-1 transcription factor subunit)
- KCNK5 (potassium two pore domain channel subfamily K member 5)
- LAP3 (leucine aminopeptidase 3)
- LIMCH1 (LIM and calponin homology domains 1)
- MNAT1 (MNAT1 component of CDK activating kinase)
- MPC2 (mitochondrial pyruvate carrier 2)
- MVB12B (multivesicular body subunit 12B)
- NABP1 (nucleic acid binding protein 1)
- NAXD (NAD(P)HX dehydratase)
- NOLC1 (nucleolar and coiled-body phosphoprotein 1)
- NOSIP (nitric oxide synthase interacting protein)
- NOTCH1 (notch receptor 1)
- NQO2 (N-ribosyldihydronicotinamide:quinone dehydrogenase 2)
- NR0B1 (nuclear receptor subfamily 0 group B member 1)
- NR0B2 (nuclear receptor subfamily 0 group B member 2)
- OAT (ornithine aminotransferase)
- PAX4 (paired box 4)
- PDGFRL (platelet derived growth factor receptor like)
- PHKB (phosphorylase kinase regulatory subunit beta)
- PLCE1 (phospholipase C epsilon 1)
- PLXNA1 (plexin A1)
- PPFIBP1 (PPFIB scaffold protein 1)
- PRCP (prolylcarboxypeptidase)
- PSMB5 (proteasome 20S subunit beta 5)
- PTK2B (protein tyrosine kinase 2 beta)
- RAD50 (RAD50 double strand break repair protein)
- RERE (arginine-glutamic acid dipeptide repeats)
- RFX1 (regulatory factor X1)
- RHOV (ras homolog family member V)
- RIMS2 (regulating synaptic membrane exocytosis 2)
- SASH3 (SAM and SH3 domain containing 3)
- SGF29 (SAGA complex associated factor 29)
- SLC27A3 (solute carrier family 27 member 3)
- SMC1A (structural maintenance of chromosomes 1A)
- SNU13 (small nuclear ribonucleoprotein 13)
- STK10 (serine/threonine kinase 10)
- SYNGR3 (synaptogyrin 3)
- TAF1A (TATA-box binding protein associated factor, RNA polymerase I subunit A)
- TANC2 (tetratricopeptide repeat, ankyrin repeat and coiled-coil containing 2)
- TAX1BP1 (Tax1 binding protein 1)
- TCERG1 (transcription elongation regulator 1)
- TCP10L3 (t-complex 10 like 3 (pseudogene))
- TGFB2 (transforming growth factor beta 2)
- THAP11 (THAP domain containing 11)
- TRAPPC3 (trafficking protein particle complex subunit 3)
- UNC93B1 (unc-93B1 regulator of TLR signaling)
- ZNF512B (zinc finger protein 512B)

Down-regulated or lower (220):
AAK1 ABCC3 ABHD5 ACO2 ACOT13 ACTA1 ACTB ACTR5 ADCK2 ADCY1 ADGRA2 ADGRB3 ADGRE3 ADO ADRB2 ADSS2 AGK AHCYL2 AKR1C1 AKTIP ALOX12 AMD1 ANXA3 AP3S2 AP4S1
APAF1 API5 APOA1 APPBP2 ARHGAP25 ARHGAP26 ARHGEF10 ARHGEF40 ARHGEF6 ARID1A ARL1 ARMC8 ARMC9 ARMCX5 ASB1 ASF1A ASTN1 ATP2C1 ATP5MG ATP5MJ ATP5PB ATP6V1D ATP8B4 ATP9A BCAR3
BCL7A BCLAF1 BMP1 BNC2 BTN3A1 C22orf31 CABP1 CACNA1I CACNA1S CACNA2D1 CACNB1 CADM4 CALML5 CALR CAMK2B CASK CASP10 CCL22 CCNC CD47 CD6 CD69 CD84 CD86 CDC123
CDC14A CDC14B CDC16 CDC25A CDC42BPA CDH18 CDK5RAP3 CDKL5 CENPA CES3 CHL1 CIAO3 CLEC5A CLIC3 CNGB3 CNIH1 CNN3 CNOT4 CNOT8 CNTLN COL10A1 COL4A6 COL5A1 COPE COX5B
COX6A1 COX7A2 CRB1 CRISP3 CRK CSGALNACT2 DAXX DDOST DDX27 DEGS1 DIO2 DKFZP434A062 DLX4 DNAJC1 DNPH1 DOT1L DPY19L2P2 DRD1 DSCC1 EBP EGFL6 EGFR EIF4G1 ELMO1 EML3
ENPP1 ESRRA EXOC2 FCAR FDFT1 FERMT2 FGFR1 FGFR2 FGFR3 FLAD1 FLJ11292 FOLH1 FUBP1 FUT2 FXYD3 GABBR1 GABPB1 GABRG2 GARNL3 GATA3 GCAT GFI1B GK GMIP GML
GMPR2 GNB3 GPATCH3 GPLD1 GPR25 GPX7 GRAMD1C GRN GTF2A1 GTF2H4 GTPBP4 GUCA2B GUCY1A2 H2AC6 H2AC8 H2BC5 H2BC9 HAMP HAUS7 HIF1AN HLA-DRA HNRNPC HROB IFI44L IKBKE
IMPG1 KIF14 KIFBP KNOP1 LAGE3 LAMA3 LRRC41 LSR MAPKAPK5 MELK MRM2 MYL9 NALF2 NENF NOP14-AS1 NTRK2 OXCT1 PAFAH1B3 PLA2G15 PPID PPP1R13B PPWD1 PRUNE1 PTPRC RAB27A
RAC2 RNMT RPL39L RPN1 RRN3 RTL10 SACK1E SHC1 SMARCA4 SNHG20 ST6GALNAC2 STAMBP STAT5B TFDP1 TGFBR2 TIMM17B TSR3 WASF3 ZC2HC1C ZNF862

Gene list: CPC005 A375 24H-rhodomyrtoxin b-10.0
